Organism: Homo sapiens
Source: Harmonizome dataset Carcinogenome Chemical Perturbation Carcinogenicity Signatures
Set type: small molecule perturbation
Association: gene-small molecule perturbation associations by differential expression of gene following small molecule perturbation
Measurement: gene expression by L1000 assay

Increased expression (25):
- NUDT9 (nudix hydrolase 9)
- INPP4B (inositol polyphosphate-4-phosphatase type II B)
- C2CD2 (C2 calcium dependent domain containing 2)
- IDE (insulin degrading enzyme)
- ZFP36 (ZFP36 zinc finger CCCH-type)
- CBR3 (carbonyl reductase 3)
- NOSIP (nitric oxide synthase interacting protein)
- PRKCH (protein kinase C eta)
- SMIM40 (small integral membrane protein 40)
- DDX42 (DEAD-box helicase 42)
- NSDHL (NAD(P) dependent 3-beta-hydroxysteroid dehydrogenase NSDHL)
- STIMATE (STIM activating enhancer)
- RRS1 (regulator of ribosome synthesis 1)
- MAPKAPK5 (MAPK activated protein kinase 5)
- GPATCH8 (G-patch domain containing 8)
- TBP (TATA-box binding protein)
- KLHL9 (kelch like family member 9)
- CREG1 (cellular repressor of E1A stimulated genes 1)
- ELAC2 (elaC ribonuclease Z 2)
- WASF3 (WASP family member 3)
- TMEM109 (transmembrane protein 109)
- SRC (SRC proto-oncogene, non-receptor tyrosine kinase)
- UNG (uracil DNA glycosylase)
- PSIP1 (PC4 and SRSF1 interacting protein 1)
- WDTC1 (WD and tetratricopeptide repeats 1)

Decreased expression (25):
LOC124907782, HSD17B11, ADI1, RFC2, JMJD6, CCNB1, CLIC4, CASP7, CCNH, DNAJB6, DDIT4, SLC7A5, HSPA8, LSM5, OXA1L, PPP2R5E, ERO1A, NRIP1, ATP6V0B, HNMT, RPS5, FCER2, SARAF, INPP1, BZW2

Gene set: CRCGN008_HEPG2_24H:A23
diethyltoluamide 2.47 um perturbation at 24 h in HEPG2 (Carcinogenome)
